# Statin-Induced Core Signature Ipsc-Cms GSE113546 1

Organism: Homo sapiens
Source: Enrichr library RNAseq Automatic GEO Signatures Human
Set type: genes differentially expressed between conditions of a GEO RNA-seq study

Up-regulated or higher (250):
SCML2P2, PFKFB4, PLCH2, ACAT2, SLCO4C1, CYP8B1, TLCD1, IARS2P1, SHANK3, CCDC102A, CTU1, MBOAT7, RP11-73M18.2, DPY19L2P4, LSS, SNAI3, NBPF20, PCDHB4, NEU1, BLOC1S3, BHMT2, BORCS8-MEF2B, SLC2A6, HSD17B7, RP11-345J4.3,
LPIN1, LPAR2, AJM1, CETN2, DEDD2, VASH2, HSD11B2, PRXL2A, AC004754.3, PDIA4, TEN1-CDK3, TUBA1A, ACACA, TMEM191B, GPRASP3, CRELD2, RPGRIP1, RCBTB2, DNHD1, IKBKGP1, SLC25A1, MANF, HSP90B1, EIF4BP7, PDIA6,
HMGCS1, HSPA1A, DNAJC5B, KIF3C, MVD, CHORDC1, PCSK9, DNAJB9, ZNRF2P1, TMEM97, PCYT1B, MYEOV, POMT2, SQLE, CHST11, RP4-635E18.9, PCYT2, IDH1, HES6, ATMIN, HSPA1B, RP11-2C24.9, HSPA4L, HSP90AA1, DNAJB11,
STXBP1, SPINK7, UBL3, CAMK4, PCDHB3, CACNB1, CTD-2192J16.20, TMEM170B, FDFT1, MUM1, MSMO1, CTB-75G16.1, PLA2G4B, AACS, TM7SF2, PANK3, PIERCE1, STX1A, FSIP1, HNRNPH3, RP11-603B24.2, STARD4, KRTAP5-2, PRUNE2, INSIG1,
SCAMP3, MTCL3, MON1A, CTBP2, GPR62, HSPA4, IDI1, CENPS-CORT, LYNX1, CHD3, FGF22, STT3B, RAB5B, LDLR, NSDHL, DHCR7, SC5D, GNB1L, HMGCR, SEC14L3, C17orf67, MROH6, ANKRD11, PRDM11, ABC14-864958H18.2,
RPS12P5, BAG3, PCDHB10, CSTL1, ZCCHC3, PLCD1, ELOVL6, RP11-255H23.5, REC8, SLC25A35, RP11-235E17.2, FASN, TNKS, ELOVL5, HSPA5, LAD1, RP11-723O4.6, GJC2, GTF2IRD1P1, ACSS2, ENTREP3, CDHR1, MICA, PDPK2P, FERMT3,
SPINK13, SPTLC1P1, EPC2, ZDHHC9, DDX11L1, ANKHD1-EIF4EBP3, MVK, ERG28, RAB4B, PLXNA3, HSPB9, SYCE1, KLF13, ZNF165, CTD-2207O23.12, TTC41P, TDRKH, KAT6A, TMEM80, SREBF2, TMEM50B, RP11-677M14.5, ZSWIM6, DERL3, JUND,
CYP51A1, TMEM41B, SPCS2P4, FADS1, SKI, RNF40, PKIB, ACLY, ZSCAN4, PCDHA10, FDPS, NEK8, RAI1, EBP, SDF2L1, ZNF730, AC068134.10, GFOD3P, GLO1, DBI, RGS5, BCL9L, EGLN1P1, ZNF253, CNBD2,
SBNO1, RP11-77K12.5, SCD, HENMT1, ZBED4, AC138035.3, TREX1, LRRC73, HSPH1, SAMD11P1, HDAC6, ZFTA, PPARD, MED13L, CEP164P1, KLF6, RP3-461F17.3, HCN3, CYB5B, DPYSL2, SLAMF6, MMAB, CCDC198, LRRC75B, PLA2G3,
BCL2L2-PABPN1, DNAJB2, VIL1, FKBP4, DHCR24, FADS2, FOXK2, GSK3B, CLIC3, PGRMC1, LYRM2, RP5-966M1.6, KCNQ4, TRAPPC6A, RTN4R, IFITM10, SAV1, KCNK15, MCTS2, SYN3, NCKAP5, ARHGAP21, CLCN6, NPHS1, LGALS4

Down-regulated or lower (250):
ABCA1, ABCG1, ABCG5, AC005517.3, AC006014.8, AC007040.11, AC008072.1, AC026348.1, AC067940.1, ADAP2, ADGRE4P, ADH1B, AIRE, AL691477.1, ALPK1, ANLN, AP000304.12, AP000662.9, APCDD1L, ARHGAP11A, ARHGEF39, ASPM, ATAD5, BLM, BOLA3,
BTF3L4P2, BUB1, BUB1B, C1QTNF9, C2, C2orf15, CCNB1, CD180, CD96, CDC20, CDC45, CDC6, CEMP1, CENPE, CENPF, CENPH, CFAP20DC, CGA, CHRM5, CKMT1A, CLSPN, COMP, CPLX4, CR2, CTB-167G5.6,
CTC-398G3.1, CTC-543D15.1, CTSS, CYBA, CYP2B6, CYP3A43, DBR1, DDIAS, DEPDC1, DHFR, DLGAP5, DMBX1, DNA2, DNAH3, DSN1, DTL, ECM2, EEF1A1P4, EVPL, EXO1, EXOSC2, FAM111B, FANCD2, FANCI, FBXO5,
FCN1, GAPDHP61, GINS3, GP2, GPR132, GPR18, GRIA1, GSDMA, GTF2IP11, H1-3, H1-5, H2AC11, H2AC12, H2AC13, H2AC17, H2BC10, H2BC12L, H2BC13, H2BC17, H2BC19P, H2BC9, H3C12, H3C13, HAMP, HDAC1P2,
HDHD5, HJURP, HNRNPA1P10, HNRNPA1P40, HYKK, IAPP, IGFLR1, KARS1P1, KB-1907C4.2, KCNRG, KIF14, KNL1, KNOP1, KNSTRN, KPNA2, LAX1, LCN15, LDLRAD1, LIN28A, LRRC25, LRRN4CL, LY6K, LYSET, MAB21L4, MAD2L1,
MCM10, MCM3, MCM6, MCM8, MEIG1, MEIS3P2, MELK, MRPL37, MS4A2, MTBP, MTCYBP14, MTND5P15, MTRNR2L11, MYLIP, NCAPH, NDC80, NEK2, NLRP12, NLRP8, NMD3, NME1-NME2, NRG4, NRIP2, NUP37, NUTM2E,
NXT1, PABPC1P11, PATL2, PCLAF, PCNA, PIF1, PIGY, POLR2H, POM121L7P, PRC1, PRH2, PSMD10P2, PTCHD3P2, PTTG1, RACGAP1, RAD17P2, RAD51, RAD51AP1, RFC3, RFXAP, RGS13, RHNO1, RNF223, RP11-102M11.1, RP11-119H12.3,
RP11-124L9.1, RP11-151F5.2, RP11-157G21.2, RP11-20I23.1, RP11-231C18.3, RP11-234A1.1, RP11-290L1.4, RP11-307A17.2, RP11-317B17.4, RP11-320P11.1, RP11-430C7.2, RP11-438J1.1, RP11-474L11.5, RP11-478C6.2, RP11-526A4.1, RP11-687F6.4, RP11-690I21.1, RP11-73E6.2, RP11-73M18.11, RP3-509L4.3, RP4-620E11.4, RP5-1021I20.4, RP5-961K14.2, RPEP1, RPL17-C18orf32,
RPL18P10, RTBDN, RUMY1, SAG, SDC1, SERPIND1, SFXN2, SLC14A2, SLC25A20, SOX7, SPAG5, SPATA6L, SPC24, SPC25, SPDYE10, SPDYE21, SPDYE8, SPIN2A, SREBF1, SSTR2, STAG3L2, STAT4, STIL, TINCR, TLR5,
TMEFF1, TMEM106A, TMPRSS11B, TNS4, TPCN1, TRIP13, TROAP, TTK, UBE2C, UBE2SP1, UPB1, WBP2NL, WDR73, XRCC2, XYLB, ZFHX3, ZFP69, ZFP91-CNTF, ZGRF1, ZNF43, ZNF430, ZNF491, ZNF620, ZNF684, ZNF841

Study: GSE113546
